# BRD-A75409952_wortmannin_SKB_24.0_h_10.0_um

Organism: Homo sapiens
Source: Harmonizome dataset LINCS L1000 CMAP Signatures of Differentially Expressed Genes for Small Molecules
Set type: small molecule perturbation
Association: gene-small molecule associations by differential expression of gene following small molecule perturbation
Measurement: gene expression by L1000 assay

Increased expression (29):
- BST2 (bone marrow stromal cell antigen 2)
- STX1A (syntaxin 1A)
- CSRP1 (cysteine and glycine rich protein 1)
- ME3 (malic enzyme 3)
- TMPRSS3 (transmembrane serine protease 3)
- KRT17 (keratin 17)
- CPD (carboxypeptidase D)
- CDKN1C (cyclin dependent kinase inhibitor 1C)
- TNFRSF10B (TNF receptor superfamily member 10b)
- DNAJB1 (DnaJ heat shock protein family (Hsp40) member B1)
- 1060P11.3
- IFI44L (interferon induced protein 44 like)
- LRIG1 (leucine rich repeats and immunoglobulin like domains 1)
- CPS1 (carbamoyl-phosphate synthase 1)
- AMD1 (adenosylmethionine decarboxylase 1)
- LEPROT (leptin receptor overlapping transcript)
- TIMM22 (translocase of inner mitochondrial membrane 22)
- CLTB (clathrin light chain B)
- PSMD10 (proteasome 26S subunit, non-ATPase 10)
- BTBD3 (BTB domain containing 3)
- LRRC17 (leucine rich repeat containing 17)
- LEPR (leptin receptor)
- SCML1 (Scm polycomb group protein like 1)
- PCOLCE (procollagen C-endopeptidase enhancer)
- SRGN (serglycin)
- HOXC6 (homeobox C6)
- MEIS1 (Meis homeobox 1)
- FKBP10 (FKBP prolyl isomerase 10)
- APLP2 (amyloid beta precursor like protein 2)

Decreased expression (42):
UGDH CCND2 RABGAP1L TMEM47 CAV1 RAB21 CXCL13 TCEAL2 NEBL LUM CHST1 ZFPM2 CD200 CXCL9 CD52 SERPINA1 CEP15 LIPG RRM2 NRCAM PSAP RGS5 CCR2 ITM2A TFPI2
FGL2 CD24 IL13RA2 VCAN XIST NTRK2 TYMS SLC1A1 CORO1A LMO3 S100P HSPA8 MTSS1 ALDH5A1 ENPP1 HLA-DQA1 COL11A1
